Organism: Homo sapiens
Source: Enrichr library LINCS L1000 Chem Pert
Set type: genes differentially expressed after treatment with a drug or compound
Resource: https://clue.io/

Up-regulated or higher (40):
- AGER (advanced glycosylation end-product specific receptor)
- AKAP13 (A-kinase anchoring protein 13)
- AOX1 (aldehyde oxidase 1)
- AP1S1 (adaptor related protein complex 1 subunit sigma 1)
- ATP2C1 (ATPase secretory pathway Ca2+ transporting 1)
- AVEN (apoptosis and caspase activation inhibitor)
- B9D2 (B9 domain containing 2)
- CACNA1G (calcium voltage-gated channel subunit alpha1 G)
- CAMLG (calcium modulating ligand)
- CAPN10 (calpain 10)
- CD300A (CD300a molecule)
- CD63 (CD63 molecule)
- CDC14B (cell division cycle 14B)
- DCAF11 (DDB1 and CUL4 associated factor 11)
- DYNC1LI2 (dynein cytoplasmic 1 light intermediate chain 2)
- ENPP1 (ectonucleotide pyrophosphatase/phosphodiesterase 1)
- EYA2 (EYA transcriptional coactivator and phosphatase 2)
- FBXO9 (F-box protein 9)
- FUS (FUS DNA/RNA binding protein)
- GABBR2 (gamma-aminobutyric acid type B receptor subunit 2)
- H2BC8 (H2B clustered histone 8)
- HBS1L (HBS1 like translational GTPase)
- HSPA1L (heat shock protein family A (Hsp70) member 1 like)
- KCNA3 (potassium voltage-gated channel subfamily A member 3)
- KDM4A (lysine demethylase 4A)
- LMO4 (LIM domain only 4)
- LONP2 (lon peptidase 2, peroxisomal)
- NPAS2 (neuronal PAS domain protein 2)
- NR4A3 (nuclear receptor subfamily 4 group A member 3)
- OGFOD3 (2-oxoglutarate and iron dependent oxygenase domain containing 3)
- PPFIBP2 (PPFIB scaffold protein 2)
- PPIA (peptidylprolyl isomerase A)
- PRX (periaxin)
- PTGDR (prostaglandin D2 receptor)
- RFC5 (replication factor C subunit 5)
- SMNDC1 (survival motor neuron domain containing 1)
- TBC1D1 (TBC1 domain family member 1)
- TM9SF1 (transmembrane 9 superfamily member 1)
- WFDC8 (WAP four-disulfide core domain 8)
- XK (X-linked Kx blood group antigen, Kell and VPS13A binding protein)

Down-regulated or lower (18):
ATG12, HROB, AP1M2, CHIC2, ARID1A, HNRNPH2, DAXX, CD86, ANKRD36BP2, AURKA, EVA1B, ANXA11, ESRRA, TFDP1, ASPH, FGFR3, CNIH1, ZC2HC1C

Gene set: CPC014 PC3 24H-BRD-A89907244-10.0
